Organism: Homo sapiens
Source: CM4AI KOLF21J CRISPRi Gene Perturbation Atlas, Harmonizome

Up-regulated genes (284):
A3GALT2, ABCC11, ABRA, ACKR1, ACVR1, ADAD2, ADAM17, ADAM20, ADH1A, AGAP2, AGXT2, ALDH3B2, AMBP, AP5B1, APLF, APOL1, AQP6, ARHGDIB, ARID4A, ARRDC2, ART1, ASAP3, ASCL3, BHLHA9, BHLHE40,
BTNL9, C11orf91, C1orf226, C1orf232, C20orf204, CA5A, CACNA2D4, CACNB1, CACNB2, CAGE1, CAPSL, CARD18, CARNS1, CCDC152, CCN6, CCNA1, CD48, CD6, CDC50B, CDH5, CDKN2B, CEP170, CFAP276, CFAP65, CFAP99,
CHRNA5, CLCNKA, CLEC19A, COL20A1, COX7A1, CPLANE1, CPLX1, CSNK2A3, CST11, CX3CR1, CXCL16, CXCL17, CYP2A6, CYTH4, DERL1, DGCR6, DHRS9, DKK1, DMP1, DNAI1, DNAI3, DOCK4, DPH5, EDAR, EDN3,
EFCAB9, ELOA2, ENTPD8, EPB42, EPHB3, EPO, ERFE, ERMN, ESAM, EXOC8, FAM167A, FAM3D, FAM90A1, FATE1, FGF6, FLNC, FMOD, FPR1, GABRB2, GAGE10, GAL3ST2, GEMIN5, GLRA3, GMPPB, GNLY,
GOLGA6C, GPATCH3, GPR137B, GPR21, GPR22, GPR61, GPR78, GPRC5A, GTSF1, GUCY1A1, GUCY2F, H1-6, H2BC3, HAO1, HASPIN, HLA-G, HNRNPA2B1, HRH1, HSPB9, IFITM5, INHA, IRGM, IRX4, ISM2, ITGAD,
ITGBL1, KASH5, KCND1, KIAA1755, KIF4B, KLF1, KLHL6, KLK7, KRT17, KRTDAP, LANCL3, LDHC, LGSN, LIF, LMNB2, LOC124900192, LORICRIN, LOXL4, LPA, LPGAT1, LPIN3, LRG1, LRRC31, LRRC46, LY6K,
MAGEB17, MCHR1, MEF2C, MFAP5, MGAM, MILR1, MIOX, MLN, MRGPRX2, MS4A4A, MS4A6E, MS4A7, MSANTD1, MSX1, MUSK, MYBPHL, MYF6, MYH15, MYOZ1, NKPD1, NKX6-3, NOC4L, NPFF, NT5C1A, NUDT12,
OAZ3, OR10AG1, OR5K1, OR6J1, OR9Q1, OXCT2, PAQR4, PAX9, PDCD1LG2, PDIA2, PDZRN3, PGA5, PGAM4, PIGG, PIRT, PITX3, PKIB, PNMA5, PNMA8C, POC1B-DUSP6, PPP1R14C, PPP4R2, PRB1, PRDM7, PRF1,
PRR18, PSD2, RAB42, RAX, RCC2, RFX7, RHCG, RIMBP2, RNF10, RNF17, RNF8, RRH, RTL9, SAG, SCAP, SEC14L3, SERPINB3, SFXN4, SHOX2, SIM2, SKOR1, SKOR2, SLC20A1, SLC22A7, SLC28A1,
SLC35B2, SLC38A7, SLC6A20, SLF2, SMIM36, SMIM38, SOST, SPA17, SPINT4, SPMIP1, SRCAP, STAP1, STING1, SULT1A4, SUN3, SYCP1, SYNE4, TAFA3, TARM1, TBX10, TCAF2, TCF21, TEX35, TFEC, TG,
TH, TLDC2, TLE7, TLR7, TM7SF3, TMEM179, TMEM184A, TMPRSS7, TNKS, TNNI3K, TP53AIP1, TPSG1, TRPM2, TSACC, TSC1, TTC28, TUBB1, TVP23A, UNC93A, UNKL, UPB1, USF3, VAV1, WASF1, WDR93,
WNT7B, WNT9B, ZAR1, ZBTB16, ZCCHC12, ZDHHC5, ZFP92, ZNF257, ZNF853

Silenced gene: THYN1
